Organism: Homo sapiens
Source: Enrichr library LINCS L1000 Chem Pert
Set type: genes differentially expressed after treatment with a drug or compound
Resource: https://clue.io/

Up-regulated or higher (32):
- ABAT (4-aminobutyrate aminotransferase)
- AGR2 (anterior gradient 2, protein disulphide isomerase family member)
- ANK3 (ankyrin 3)
- ANPEP (alanyl aminopeptidase, membrane)
- BHLHE40 (basic helix-loop-helix family member e40)
- C7 (complement C7)
- CCL20 (C-C motif chemokine ligand 20)
- CD36 (CD36 molecule (CD36 blood group))
- CHN2 (chimerin 2)
- COL14A1 (collagen type XIV alpha 1 chain)
- COLEC11 (collectin subfamily member 11)
- CXCL8 (C-X-C motif chemokine ligand 8)
- CYB5A (cytochrome b5 type A)
- CYP2E1 (cytochrome P450 family 2 subfamily E member 1)
- GPX3 (glutathione peroxidase 3)
- HOMER1 (homer scaffold protein 1)
- IGFBP2 (insulin like growth factor binding protein 2)
- IGFBP5 (insulin like growth factor binding protein 5)
- IL1R1 (interleukin 1 receptor type 1)
- MAF (MAF bZIP transcription factor)
- MDK (midkine)
- PCK1 (phosphoenolpyruvate carboxykinase 1)
- PTGDS (prostaglandin D2 synthase)
- RBP1 (retinol binding protein 1)
- RBP4 (retinol binding protein 4)
- RPS4Y1 (ribosomal protein S4 Y-linked 1)
- RRAGD (Ras related GTP binding D)
- SERPINA5 (serpin family A member 5)
- SERPINF1 (serpin family F member 1)
- TFF3 (trefoil factor 3)
- TNFAIP3 (TNF alpha induced protein 3)
- ZSCAN18 (zinc finger and SCAN domain containing 18)

Down-regulated or lower (10):
- PSIP1 (PC4 and SRSF1 interacting protein 1)
- GRB7 (growth factor receptor bound protein 7)
- NUP62 (nucleoporin 62)
- CD24 (CD24 molecule)
- IGKV1-5 (immunoglobulin kappa variable 1-5)
- PODXL (podocalyxin like)
- KRT7 (keratin 7)
- ERBB2 (erb-b2 receptor tyrosine kinase 2)
- CCNB2 (cyclin B2)
- SDC1 (syndecan 1)

Gene set: LJP005 BT20 3H-LDN-193189-3.33
